Compound: pseudopelletierine
Species: Homo sapiens
Database: DSigDB
Evidence: expression signature from Connectivity Map microarrays

Down in HL60 cells (5):
COPA DHX9 ERLIN1 ITGA4 TMED2

Down in MCF7 cells (6):
COPA, EIF5A, MCL1, RRN3, RRN3P1, RRN3P2

Down in PC3 cells (1):
APP

Up in PC3 cells (5):
CTSZ, HIRA, LMNB1, PPP3R1, RAD23B
